Organism: Homo sapiens
Source: Harmonizome dataset Tahoe Therapeutics Tahoe 100M Perturbation Atlas
Set type: drug perturbation
Association: gene-drug perturbation associations by differential expression of gene following drug perturbation
Measurement: gene expression by RNA-seq

Increased expression (100):
COL6A3, IGFBP3, TGFBI, CXCL8, B2M, GAPDH, VIM, HSP90B1, MT2A, HSPA5, FN1, CD44, ZC3HAV1, LOX, ERRFI1, ENO1, HYCC1, MYH9, MAP1B, LOXL2, SERPINE1, HLA-B, PRSS23, COL5A1, KCNMA1,
TRIO, SPARC, CDH13, CALU, COL1A1, LGALS1, CAV1, GBE1, SERPINE2, PLOD2, NAMPT, PSD3, EXT1, ECE1, FTH1, ITGB1, LDHA, SEC31A, ARRDC3, ELL2, PDIA3, TMSB10, PGK1, ANXA2, FMNL2,
STC1, PTMA, IQGAP1, NRP1, F3, SMAD3, HMGA2, FNDC3B, ZNF395, RABGEF1, RAI14, DDX1, EGFR, TMEM165, GLIS3, HLA-C, MAP4, LRRFIP1, SPTBN1, AHNAK, CALR, TPM4, PTPN14, MICAL3, FNDC3A,
CALM2, CDK6, ASPH, TIMP3, P4HA2, DIAPH3, POTEF, COL1A2, GOLGB1, ETS1, MAML2, CLIC4, PRKCA, DSCAM, COL6A1, TPM1, ANLN, HDLBP, BNIP3L, PKM, CALD1, IL6, PDE4D, MAP4K4, POLR2A

Decreased expression (100):
WSB1, PDE10A, SEC24B, SRP54, SDCCAG8, NALF1, TSC22D2, SYT1, SSBP2, FBXO34, CCNY, LARP1, ENO2, NFX1, NUP214, ZEB1, FHIP1A, SBNO1, C1D, NUP58, RAB10, WWTR1, SCD, MRPS6, R3HDM1,
STRN3, HNRNPD, TCERG1, ERO1A, IWS1, TBL1XR1, NRIP1, MGRN1, NCOA3, KIF16B, HELZ, EXOC5, AKAP10, ANKRD33B, ATF6, ROBO1, IQCB1, CDS2, MNAT1, RBM33, GCC2, TOP1, NRF1, PDSS2, GDI2,
NFATC3, RAP1A, NAA50, CPSF6, HEG1, GNB1, CCNYL1, ITFG1, OGA, LRCH3, SUZ12, NKD1, LARP1B, PKD1, OSBPL2, CPNE1, CTNNBL1, PPME1, ANKIB1, RCOR1, CYTH1, RAB6A, SLC6A8, SMYD3, LMNA,
KIZ, CNOT1, RGS17, FNBP1L, RNF115, TJAP1, CAPRIN2, NBAS, SLC41A2, ENTPD7, RALY, LASP1, RALGAPA1, OTULIN, NABP1, EPB41L5, NT5C2, SNX33, CAMK1D, NXN, EPB41, BCAR1, KDM3A, GARRE1, KALRN

Gene list: Apalutamide_SW 1088
Apalutamide perturbation in SW 1088 cell line (Tahoe Therapeutics)
